CRCGN010_HEPG2_24H:P12
Homo sapiens, Harmonizome dataset Carcinogenome Chemical Perturbation Carcinogenicity Signatures

4,4'-methylene-bis(2-chloro?aniline) 1.21 um perturbation at 24 h in HEPG2 (Carcinogenome)

Set type: small molecule perturbation
Association: gene-small molecule perturbation associations by differential expression of gene following small molecule perturbation
Measurement: gene expression by L1000 assay

Increased expression (36):
PPP1R13B, UBQLN2, NUCB2, P4HTM, CHEK2, CARMIL1, CEMIP2, HLA-DMA, GPER1, RPS6KA1, CHMP6, CDC45, NUDT9, NOSIP, TIAM1, GSTZ1, MEF2C, CTSL, PRKCH, PEX11A, BZW2, PLS1, ADGRG6, MOK, STIMATE,
NOL3, MAP7, RXYLT1, IGFBP3, MAPKAPK2, CCL2, HOXA10, CCDC15, KDM4D, DENND2D, S100A4

Decreased expression (28):
ZNF586, CCNB2, SLC7A5, OXA1L, MAP4K4, RSU1, TLR4, CDKN1B, ZMIZ1, TUBB6, NT5DC2, GDF15, YTHDF1, GOLT1B, VDAC1, SLC25A13, GTPBP8, LDHD, TARBP1, COG2, MAPK13, RNF167, CIAPIN1, PEG10, CHMP4B,
FGFR4, ZNF787, DNAJB6
